# BRD-K02708799_GSK-1059615_PC3_24_h_3.33_um

Organism: Homo sapiens
Source: Harmonizome dataset LINCS L1000 CMAP Signatures of Differentially Expressed Genes for Small Molecules
Set type: small molecule perturbation
Association: gene-small molecule associations by differential expression of gene following small molecule perturbation
Measurement: gene expression by L1000 assay

Increased expression (370):
1060P11.3, A2M, ABAT, ABCA2, ABCC3, ACTA2, ADAM28, ADGRG6, AGR2, AHR, AKAP9, AMIGO2, ANXA3, APOD, AQP1, AREG, ARF4, ARHGEF18, ASCL1, ASNS, ATP1B1, ATP6AP1, ATP6V1D, ATP9A, ATRX,
BANK1, BASP1, BAZ2B, BHLHE41, BRD2, BTG1, CALCOCO1, CCDC92, CCL20, CCN2, CCNG2, CCPG1, CD163, CD55, CD59, CD74, CDIPT, CDK19, CDK5RAP3, CDKN1A, CDKN1B, CDKN2A, CEACAM5, CEACAM6, CFTR,
CHGB, CLCN3, CMAHP, COL4A1, COL4A2, CP, CPD, CPM, CPS1, CSGALNACT1, CSNK1D, CST1, CST3, CTSA, CYB561, DAB2, DEPP1, DHRS3, DIAPH2, DIPK1A, DKK1, DMXL2, DNAJC12, DNAJC6, DSP,
DUSP4, DYNLT3, EDNRA, EHD3, EIF4B, ELK3, ELL2, ENPP2, EPAS1, EPS8, ERBB2, ERGIC3, ETV1, EXOSC4, F2R, FAM50A, FBLN1, FBN2, FCGBP, FEZ2, FGFR2, FGG, FHL1, FKBP14, FNDC3B,
FOLH1, FOXC1, FOXN3, FOXO4, FZD7, GAA, GABARAPL1, GATA3, GCC2, GFPT1, GLG1, GLS, GOLGA5, GOLGA8B, GOLGA8H, GOLGB1, GORASP2, GPATCH8, GPR37, GPX3, GRN, GRWD1, GSDMB, GSN, H2AC6,
H2BC5, HBP1, HDAC6, HDLBP, HES1, HGSNAT, HLA-E, HOXA10, HPGD, HPRT1, HSD17B11, HSPG2, HTATIP2, ICA1, ID4, IDO1, IDS, IFI27, IFITM1, IFNAR1, IGBP1, IGF1, IGFBP4, IL1R1, IL2RB,
INPP4B, INSR, IRF9, IRS2, ITGA3, ITGAV, ITGB5, ITM2A, JAG1, KCNN4, KDELR1, KDELR3, KDM5A, KIZ, KLF5, KLF9, KLHL24, KRT18, KRT19, KRT23, KRT7, KRT8, KYNU, LAMA3, LARP1,
LBH, LDOC1, LETMD1, LGALS3, LIMCH1, LIMS1, LITAF, LOC399491, LXN, LY75, MAFF, MAGEA3, MAGEA6, MAGED1, MAGED2, MAN1A1, MAN2A1, MANSC1, MAOA, MAP7, MARCHF8, MARCKS, MARF1, MBNL2, MEF2C,
MLPH, MMP9, MPPED2, MT1F, MT1H, MXRA5, MYLK, MYO1D, MZF1, N4BP2L2, NBPF10, NBR1, NEAT1, NEDD4L, NEDD9, NET1, NID2, NISCH, NOP53, NOTCH2NLA, NPTX2, NR1H2, OGT, OLFML2A, OPTN,
OS9, OSBPL9, P4HTM, PAN2, PBXIP1, PCOLCE, PDCD4, PDE4DIP, PDGFD, PDGFRL, PDIA5, PDK4, PDLIM5, PERP, PF4, PHF1, PIK3IP1, PIP5K1B, PKD1P1, PLA2G2A, PLCB4, PLEKHA5, PLPP1, PMEPA1, PNKP,
PNRC1, PPBP, PRKCH, PRKCQ, PRSS23, PRSS8, PTGS2, PXDN, RAB13, RABAC1, RAPGEF2, RARRES1, RASGRP1, RBKS, RBM47, RELB, RETREG1, RGS5, RND3, RNF24, RSRP1, RTN2, S100P, SAT1, SCGB2A2,
SEC31A, SEC62, SEL1L3, SELENBP1, SELENOP, SEMA3A, SEMA3C, SERINC3, SERPINF1, SEZ6L2, SFRP4, SFTPA2, SFTPB, SGK1, SLC12A2, SLC1A1, SLC25A6, SLC2A10, SLC35E2B, SLC38A1, SLC38A2, SLC6A14, SNCA, SND1, SNHG32,
SOX4, SPARCL1, SPATA20, SPON2, SPSB3, SQSTM1, SRRM2, ST3GAL5, ST6GALNAC2, STAB1, STK10, STK38L, STK39, STON1, SULF1, TAPBP, TARP, TCIM, TCN1, TENT5A, TFAP2A, TFF1, TFPI, TGFBI, TGM2,
THBS1, THBS2, THBS4, THY1, TIMP1, TIMP3, TIPARP, TM9SF3, TMEM214, TMEM45A, TMEM47, TMEM59, TMEM63A, TNFRSF21, TNFSF10, TOX, TPBG, TPP1, TRAC, TRAM1, TRIM2, TSPAN13, TTC3, TUFT1, TWIST1,
TXNIP, VGLL1, VNN1, WAC, WBP2, WDR45, WDTC1, WIPI1, WNK1, WSB1, WT1, XIST, XYLT1, YIPF3, YPEL5, YTHDF1, ZNF117, ZNF264, ZNF91, ZSWIM8

Decreased expression (307):
AASDHPPT ABCC5 ACAT1 ADIRF AEBP1 AK1 AK4 AKAP1 AKR1C2 AKR1C3 ALDH3A1 ANP32E ANXA6 AP1S2 APOBEC3B APOC3 ARPP19 ASF1A ATAD2 ATP5MC1 AZGP1 BAG2 BARD1 BBOX1 BHLHE40
BNIP3 C7 CA2 CACYBP CADM1 CASP7 CCNA2 CCNB1 CCNE2 CD320 CDC123 CDC20 CDC25A CDC42 CDC6 CDK2 CDK4 CELF2 CENPU CEP15 CES1 CHSY1 CKS1B CMC2 COPS3
CPA3 CSE1L CSTA CX3CR1 CXCL14 CXCR4 CYCS CYP4B1 DBF4 DBI DES DHCR7 DHFR DLAT DLD DOK5 DPT DTL DUSP2 EBNA1BP2 EBP ECI2 EGR3 EIF1AX EIF5A
ELF5 ELOVL6 ENO1 EPHA3 EPN2 ETS1 EZH2 FABP1 FABP5 FAH FAM162A FASN FEN1 FGFR3 FH FOSL1 FXYD6 G3BP1 GGCT GINS1 GINS2 GLRX2 GPI GPM6B GPNMB
GPR88 GSTA4 GSTO1 GTF3A GYG1 H2AX H4C3 HADH HAT1 HBB HELLS HERC5 HIGD1A HSPA14 HSPB8 HSPD1 HSPE1 HSPH1 ID1 IDH2 IDH3A IFI44 IFI44L IFIT1 IFITM3
IFRD2 IGFBP2 IGFBP6 IGHM IL13RA2 IL1R2 IMPA2 INSIG1 JCHAIN JPT1 KCTD12 KIT KPNA2 KPNA3 KRT15 KRT16 LAPTM4B LMO4 LSM4 LTF MAD2L1 MAPKAPK3 MATN2 MCM10 MCM3
MCM4 MCM5 MCM6 ME2 MELK MFAP4 MICU2 MIPEP MLLT11 MMP1 MMP12 MMP3 MRPL12 MRPL13 MRPL20 MRPL35 MRPL57 MRPS28 MRPS7 MRTO4 MSLN MTCH2 MTERF3 MTHFD1 MYBL1
MYBL2 MYH10 MYL6B NAV3 NDN NFATC3 NME1 NOL11 NQO1 NREP NUDT1 NUP85 OAT ODC1 P4HA1 PAICS PAK1IP1 PBK PCLAF PCNA PCOLCE2 PDGFRA PDLIM3 PDLIM4 PDSS1
PFKP PGAM1 PGK1 PHB1 PHLDA1 PHLDA2 PIK3R1 PIR PKIA PLN PLOD2 POLE2 POLE3 POLR2D PPIF PRIM1 PSMC3IP PSMD11 PSMD14 PSMD4 PSMG1 PUDP PUS7 QDPR RAD51
RANBP1 RARRES2 RBM34 RFC2 RFC3 RGS1 RGS2 RIOX2 RPA3 RPP38 RRAGD RRM1 RRM2 RRS1 S100A10 S100A2 S100A9 SAC3D1 SAP18 SCARB1 SCD SDHAF3 SDHB SEPHS1 SERPINE2
SERPING1 SFN SHB SHCBP1 SIVA1 SLC16A3 SLC43A3 SLC75A1 SLIRP SMAD1 SMC1A SNRNP25 SNX10 SORD SPON1 SPRR1A SPRR1B SPRR2B SRM STAR STMN1 SUV39H1 TACC3 TCF21 TCTN1
TFDP1 TFRC TIMM17A TIMM8B TIPIN TMEM97 TMPO TMSB15A TNNC1 TRIP13 TSPYL5 TTN TUBB6 TUBG1 TXNDC9 TYMS UCHL1 UCHL3 UGCG UGP2 UNG UPP1 USP14 VCAN VDAC3
VGLL4 VPS28 VRK1 WIF1 ZFP36L1 ZMYM2 ZWINT
